# SLC39A8

Organism: Homo sapiens
Source: Harmonizome dataset LINCS L1000 CMAP CRISPR Knockout Consensus Signatures
Set type: gene perturbation
Association: gene-gene associations by differential expression of gene A following perturbation of gene B
Measurement: gene expression by L1000 assay

solute carrier family 39 (zinc transporter), member 8. This gene encodes a member of the SLC39 family of solute-carrier genes, which show structural characteristics of zinc transporters. The encoded protein is glycosylated and found in the plasma membrane and mitochondria, and functions in the cellular import of zinc at the onset of inflammation. It is also thought to be the primary transporter of the toxic cation cadmium, which is found in cigarette smoke. Multiple transcript variants encoding different isoforms have been found for this gene. Additional alternatively spliced transcript variants of this gene have been described, but their full-length nature is not known. [provided by RefSeq, Oct 2008] (NCBI Entrez Gene Database, 64116)

Increased expression (249):
MAP7, COQ8A, RPS4Y1, AKR7A2, VCAM1, PUF60, CASP2, EIF1AY, SELENOP, AKR1C3, KDM5D, CDC20, CTSZ, MCOLN1, AKR7A3, ENPP1, GUCY1A1, HNRNPL, LY6E, HERC5, SLC26A2, SPINK2, PLAGL1, MMP1, PCK1,
PDGFRL, PROM1, REG3A, CLU, MRPS30, COL6A2, ERG, ELN, MYO5C, MSX1, MBL2, PRR5L, GAS1, HIP1, CPT1A, ZDHHC6, PELI2, KANK2, HMGN5, ANPEP, GPAA1, RAB40B, HMGN3, PTP4A3, SCG5,
PHYH, TPM2, TOX, CHN2, EFHD1, TNFAIP6, LTBP2, NR2F1, MFAP2, CDKN1C, BBX, IMPA2, TSPAN13, EVA1B, CRIP2, ZSCAN18, RPA3, BAD, COMP, SKP2, GOLIM4, TBC1D16, IL13RA2, SPARCL1, PODXL,
BTBD3, ST18, ZBTB18, SIRT3, TMT1A, LYRM1, RAMP1, DNAJC12, LGR5, BGN, IFI6, MN1, TAF9B, TMEM70, TMEM106B, LYPLA1, GGH, MAGEA3, ADGRE2, EFNB2, RPS6KA5, MACROD1, OLFML2B, PLAAT3, SNX7,
DLK1, KRT8, NNMT, PSMD10, FAM30A, NAT1, PMP22, RNASE1, DGAT1, CD320, NECTIN3, HOXC6, RGS5, KCNE4, KRT18, TMEM14A, TUBGCP3, QPRT, IFITM2, METRN, LMNB1, THY1, ZCCHC14, TRMT112, ACKR3,
LACTB2, ISYNA1, ECI2, CDKN2A, ACTB, IL6R, SPON1, IFIT1, MYL1, SCRG1, ARID4A, RDH14, RAB8A, IRF7, DPY19L4, IQGAP2, TECR, RHOBTB1, MYB, HGSNAT, DEPTOR, SLC16A6, PDGFD, RAP1GAP2, ADRA2A,
EEF1A2, DPYSL2, ACD, HNRNPA2B1, FOXN3, PDE2A, AQP1, TEX30, NFATC1, DDHD2, PDE3B, EIF5A, SLC27A2, SH3BP4, LAMP5, BCHE, TNNT1, GNA11, HMG20B, WT1, XYLT1, CXCL14, GSTM3, QKI, COL6A1,
NID2, TNS3, KIF14, MTA1, AGPAT5, BST2, HNRNPH2, FSTL1, ASPN, DNMT3A, MCM5, CPNE1, PDLIM3, EFCAB11, SACS, CTSK, COL3A1, HMGB3, SPATA20, MXRA7, GUSB, SLC27A6, ITPK1, TMEM38B, HMGB1,
SUSD6, PTER, TST, ANKRD10, CTBP2, INSR, ARHGEF40, RSAD2, PAXIP1, PCSK1, TXLNA, EML3, DHRS11, DACH1, PLSCR4, RBBP4, SLC39A4, NR2F6, IFITM1, MYLK, STIP1, PTPRD, SCRIB, ARMCX6, MSN,
QDPR, AMDHD2, AURKB, NCOA2, GPI, NSD2, SEPTIN11, ANO1, REG1B, SORL1, POLE2, LDLRAD4, SLC29A1, MRPL12, SLC25A32, DCXR, NUTF2, TRIP13, CLGN, ENPP2, RYR1, PBK, CEP170, CRIP1

Decreased expression (250):
XIC, CYP1B1, S100A9, KRT15, GAPDH, S100A8, SLC6A14, CSTA, NFATC3, PDZK1IP1, IKBKE, CYP4B1, CCL20, RGCC, GPRC5A, NELL2, CEACAM6, TGFA, ORM1, DEFB1, KYNU, CYP1A1, MSMB, CITED2, CXADR,
LCN2, LPAR6, PRG2, LTF, CTSH, CD40, FGG, ROBO1, ADM, CD27, FHOD3, MMP7, TUBB2A, GABRP, PYCARD, ALOX15B, KLK11, CCL5, DIPK1A, DEFA4, TACSTD2, PRAME, MAL, ACP3, TFPI2,
SCEL, CD52, MS4A3, CD3D, S100P, C3, RND3, NRN1, TGM2, ARNT2, NVL, FXYD2, MPZL2, CCNB1IP1, H1-2, KRT13, FXYD3, MMP9, LTB, EFEMP1, ARG1, TCN1, STC1, AQP3, SERPINB2,
RGS10, CLDN8, FCN1, TNFSF10, CRYBG1, CHI3L1, PSAP, S100A10, EMC3, TARBP1, CAV2, SLC2A3, CLCA2, TNF, TRIM29, KRT23, ANXA1, FLRT3, CLDN1, LBH, BIRC3, SERPINA1, PKP1, HBD, GJA1,
LCK, SLC4A1, SERPINB7, ITIH2, BLNK, P3H2, KLF4, EDN1, KRT6A, NEDD9, CRISP3, ALOX5AP, AKR1B10, MAOA, S100A12, CIAO3, PLBD1, QPCT, SLPI, NEBL, LCP1, JAG1, TMEM45A, NOP16, CAMK2N1,
CARMIL1, CD48, GPNMB, SERP1, ATF3, CCL19, RIPK4, ANO10, ANXA2P2, DHRS9, F3, VEGFA, GZMK, SORBS2, NCF2, AZGP1, VAMP5, ZNF750, LY6D, GZMA, CD19, NUPR1, DGKA, AHNAK, CDSN,
FGR, RASGRP1, VAMP8, CAST, KRT5, OPHN1, RCBTB2, LEF1, PALMD, SNHG32, MEIS2, TM9SF3, CALML5, CWH43, CPA4, LAMP3, RNASE3, NELL1, TARP, GSTP1, FGF13, HK3, RPS17, ACSL1, DDIT3,
ENC1, CHIT1, CA12, TESC, ITGB7, KLK3, STOM, UQCRH, TNFRSF12A, HLA-DOB, TP63, SCD5, SHROOM2, LGALS2, HLA-DQA1, C7, DKK1, RSL1D1, CEP15, GYPC, INAVA, GAD1, ANXA2, GDI2, EPS8,
SYNGR3, IVL, ARHGEF28, CDS1, CEACAM1, KRT6B, SFRP1, RPL10, HAL, PIK3IP1, DKK3, PTPRM, RALB, CD74, GPSM3, HSPH1, IGBP1, ERAP2, RTN1, TMED9, CD59, KMO, MNDA, KRT81, CCL17,
GM2A, S100A14, NCF1C, IDO1, APOL2, MARCKS, AK4, ARG2, GADD45A, DHDDS, IER5, CAMP, TMEM35A, PERP, CXCL9, FGA, FKBP1A, WIF1, POLR1D, SERPINB3, CTSS, CCR2, IL1RN, MYO1B, SERPINB4

Link: https://ncbi.nlm.nih.gov/gene/64116
